Gene list: CPC014 HA1E 6H-BRD-A11702965-10.0
Species: Homo sapiens
Database: Enrichr library LINCS L1000 Chem Pert
Set type: genes differentially expressed after treatment with a drug or compound
Resource: https://clue.io/

Up-regulated or higher (89):
- ABI2 (abl interactor 2)
- ACAA2 (acetyl-CoA acyltransferase 2)
- ADA (adenosine deaminase)
- ADAM17 (ADAM metallopeptidase domain 17)
- ADCY9 (adenylate cyclase 9)
- ADRA1A (adrenoceptor alpha 1A)
- AHCYL2 (adenosylhomocysteinase like 2)
- AKT2 (AKT serine/threonine kinase 2)
- ALMS1 (ALMS1 centrosome and basal body associated protein)
- APOA1 (apolipoprotein A1)
- ASS1 (argininosuccinate synthase 1)
- ATXN2L (ataxin 2 like)
- BBIP1 (BBSome interacting protein 1)
- BCKDHB (branched chain keto acid dehydrogenase E1 subunit beta)
- BMAL1 (basic helix-loop-helix ARNT like 1)
- BZW1 (basic leucine zipper and W2 domains 1)
- CACNA1D (calcium voltage-gated channel subunit alpha1 D)
- CAMK2B (calcium/calmodulin dependent protein kinase II beta)
- CASP2 (caspase 2)
- CAST (calpastatin)
- CBLL1 (Cbl proto-oncogene like 1)
- CCND2 (cyclin D2)
- CD59 (CD59 molecule (CD59 blood group))
- CDK10 (cyclin dependent kinase 10)
- CIB2 (calcium and integrin binding family member 2)
- COPZ1 (coat protein complex I subunit zeta 1)
- CPNE6 (copine 6)
- CPSF7 (cleavage and polyadenylation specific factor 7)
- CRAT (carnitine O-acetyltransferase)
- CSTA (cystatin A)
- CYB5R2 (cytochrome b5 reductase 2)
- DDB1 (damage specific DNA binding protein 1)
- DNASE2 (deoxyribonuclease 2, lysosomal)
- DOCK2 (dedicator of cytokinesis 2)
- DOCK6 (dedicator of cytokinesis 6)
- DPT (dermatopontin)
- ECEL1 (endothelin converting enzyme like 1)
- EDA (ectodysplasin A)
- EID1 (EP300 interacting inhibitor of differentiation 1)
- FBXL8 (F-box and leucine rich repeat protein 8)
- FPGS (folylpolyglutamate synthase)
- FRMPD4 (FERM and PDZ domain containing 4)
- GAPDH (glyceraldehyde-3-phosphate dehydrogenase)
- HCK (HCK proto-oncogene, Src family tyrosine kinase)
- HLA-DRA (major histocompatibility complex, class II, DR alpha)
- IDH2 (isocitrate dehydrogenase (NADP(+)) 2)
- IDH3B (isocitrate dehydrogenase (NAD(+)) 3 non-catalytic subunit beta)
- IFI44L (interferon induced protein 44 like)
- IGF2R (insulin like growth factor 2 receptor)
- IGFALS (insulin like growth factor binding protein acid labile subunit)
- IGHM (immunoglobulin heavy constant mu)
- IL16 (interleukin 16)
- IL27RA (interleukin 27 receptor subunit alpha)
- IQCH (IQ motif containing H)
- ITCH (itchy E3 ubiquitin protein ligase)
- ITGA8 (integrin subunit alpha 8)
- ITGB4 (integrin subunit beta 4)
- KCND3 (potassium voltage-gated channel subfamily D member 3)
- KCNK15 (potassium two pore domain channel subfamily K member 15)
- LDAH (lipid droplet associated hydrolase)
- LDHA (lactate dehydrogenase A)
- LMF2 (lipase maturation factor 2)
- MARS1 (methionyl-tRNA synthetase 1)
- MSX1 (msh homeobox 1)
- MTCL2 (microtubule crosslinking factor 2)
- NOS2 (nitric oxide synthase 2)
- NOTCH2 (notch receptor 2)
- NPY (neuropeptide Y)
- NR3C1 (nuclear receptor subfamily 3 group C member 1)
- NR3C2 (nuclear receptor subfamily 3 group C member 2)
- NRIP3 (nuclear receptor interacting protein 3)
- NRP1 (neuropilin 1)
- NVL (nuclear VCP like)
- PHC1 (polyhomeotic homolog 1)
- PPID (peptidylprolyl isomerase D)
- PTMA (prothymosin alpha)
- RRN3 (RNA polymerase I transcription factor RRN3)
- RRP12 (ribosomal RNA processing 12 homolog)
- TBC1D1 (TBC1 domain family member 1)
- TGFB2 (transforming growth factor beta 2)
- TGM2 (transglutaminase 2)
- TM4SF1 (transmembrane 4 L six family member 1)
- TP53AIP1 (tumor protein p53 regulated apoptosis inducing protein 1)
- WNT7A (Wnt family member 7A)
- WSB2 (WD repeat and SOCS box containing 2)
- ZFAND5 (zinc finger AN1-type containing 5)
- ZNF10 (zinc finger protein 10)
- ZNF512B (zinc finger protein 512B)
- ZNF821 (zinc finger protein 821)

Down-regulated or lower (144):
CEP85 CAMK2B DDX19A ELAC1 ZNF586 ADCY10 CHD7 C12orf43 DCAF8 ANGPTL2 CAPNS1 EIF4E2 CCND3 XPO7 PVRIG SH3BP5 BMS1 SORBS3 SMNDC1 GCAT RALA GNG11 CCKBR CTF1 CYP3A43
ABCC3 RAC2 HOMER2 ICAM1 JADE2 DYNLL1 DMAC2L CCNT2 SLC25A14 GOLPH3L CALM1 ACO1 NOL3 NNT DNAL4 RAB3GAP1 AKR1C1 TMCO1 CCDC59 ARG2 GZMB ASB1 CBFB ANO10 MAP2K5
DDIT4 ADAM11 YJU2 BNIP3L KXD1 MNAT1 CCR9 CAPZB FDFT1 CD84 CTRL FTCD JMJD6 OXA1L TASOR2 CCDC40 FKBP4 CCL5 GADD45A EED GTF2E2 CASP6 CYLD GNAL COL10A1
KLHL21 FBXL12 CELF2 CAMK1G BABAM2 DDR2 PHGDH ACTB MYO10 NUS1P3 CLINT1 DAXX DARS1 CCDC33 ASMTL-AS1 MELK COPS7A ARID3B DCP1A HROB DSCR4 C11orf71 EGFR FLNB GP2
GABRB3 PRCP AIF1 RPN1 CYP7B1 HEG1 EVL ARHGAP44 CAPRIN1 KIF14 TP53BP1 STAT3 KHDC4 LYRM1 EML4 LIPA CHI3L1 PTPRK AQP4 CAPN1 PFKL CFLAR CKB AIPL1 JPT2
AMDHD2 ATXN7L1 HSD17B11 STAT5B ABCF1 GNAS C1GALT1C1 GREM2 EDNRB ARL4D ECH1 AICDA ADAM22 HUS1 RECK SKIC2 ARID5B CLEC16A PTK2B
